Organism: Homo sapiens
Source: Harmonizome dataset Carcinogenome Chemical Perturbation Carcinogenicity Signatures
Set type: small molecule perturbation
Association: gene-small molecule perturbation associations by differential expression of gene following small molecule perturbation
Measurement: gene expression by L1000 assay

Increased expression (1000):
P4HA2, HSPA1A, UBE2L6, CDPF1, PRKCH, HSPB1, CDK7, CTSL, BIRC2, TIMP2, NMU, GNAI1, DUSP14, ABCC5, ATP11B, SLC27A3, CYTH1, PHAF1, LCN2, DHRS7, H2BC21, PSG2, TERF2IP, VAV3, MEST,
DNM1L, ZNF394, BNIP3L, FOXJ3, EPN3, UBQLN2, STYK1, HMGCR, SPRYD7, MYEF2, TRPC3, MYO10, ETV3, FAM20B, PTK2, FASTKD5, GARRE1, IST1, ABL1, ZBTB7C, ZNF16, ASB7, TXNL4B, YPEL5, SACM1L,
ADGRG1, AKAP5, DCAF6, ZFHX3, OSER1, FOXO4, ZNF132, TBC1D22B, KCNK1, BAG3, ST8SIA2, ZNF749, LOC124907782, TM9SF3, MTRF1L, CASS4, PLA2G2F, BEST2, NR3C1, NHERF2, CIRSR, NPBWR2, KHDRBS2, B3GALT5, DGKE,
ADAMTS8, PKD2L2, EFCAB14, NCOA3, SMNDC1, MCHR1, TM9SF2, TRPM6, SLC11A2, FBXO7, SNIP1, ZNF362, GPR50, PI3, KITLG, FUT1, GABRA5, HSPA1B, CACNA2D1, VEZT, SMPD3, ALOXE3, ZBTB3, KLF3, SARAF,
IRGC, ECD, GP6, FBXO11, GOLT1B, EED, CGRRF1, ABHD6, H1-5, TLX3, LRIT1, FOXD2, SCAI, HOXA2, POU6F2, MTNR1A, TAF13, PTPN21, IL4, PSG5, TMLHE, CTNND1, ZNF286A, GPR39, SLC35F5,
FOXB1, TEF, HTR3B, ZDHHC7, LBR, LBX1, PURG, B3GALT1, HYAL4, STIM1, BRSK2, ATF7, MACO1, DRD3, FGF8, WDR82, CYSLTR1, PRCP, S1PR5, PRKN, MPZL1, GLUL, RXFP3, SPACA1, HMGCS1,
KIAA0408, SPOCK3, LMTK2, ANKS1B, VHL, POU4F3, PAQR5, ZNF460, LGALS12, ZNF585B, SSTR1, ACOXL, IL17F, LAPTM4A, CYCS, MS4A12, F11R, MAGIX, NDEL1, TLR3, CDK17, CARMIL1, AP4E1, SLC5A4, IKBKE,
WNT1, H2BC14, FARP2, ERP44, ZIC4, IKZF5, OPRK1, KCNE1, PPARA, IMPG2, PKN1, NCK2, PTPN14, KIR3DL3, PAPOLB, ADCYAP1R1, NEU2, TAPT1, KCNA4, CRELD1, P2RY10, NRXN3, MBTD1, CNKSR2, MKRN1,
CRYBA1, KNL1, ZNF549, SOCS2, CABP5, C5AR2, MLNR, SHB, FEZF2, CD46, GPC1, TMEM212, SYN3, ZNF780B, ALOX12B, ZNF391, TRIM49B, GNA13, IKZF2, TRPC6, PLEKHH3, NOX3, PSG3, MAST2, POU1F1,
IMPG1, PAK4, TRPC5, DRD1, SH2D3C, HHLA2, TEP1, LGMN, OR10C1, HOXD10, GNPTAB, CRX, FPR3, CWH43, NTN1, EPB41L4A, PPP2R5A, ATG16L1, PDE12, SLC6A9, PPP1R13B, CCDC144A, AP1G1, DSTYK, TTC22,
DERL1, P2RY1, CFLAR, MSRA, OBP2B, COQ8B, DAZAP2, SYNPO, PTGS1, INSL5, RNF11, P2RX2, GPC5, GCNT4, OPN1SW, GPR85, ADRA1B, NTN3, EPHA3, FOXD3, IFNA6, CDH20, LRRC1, SEMA3D, PDE11A,
P3H2, ADRB1, HOXD3, TRAPPC6A, UBE2L3, MFSD6, FAABTP, ELP3, ATXN3L, ABHD4, TESK1, RGPD1, ZNF343, KLK15, GLRA1, ZNF254, GRM7, CD177, GABRA3, ZNF350, OR3A2, CLPX, AMBN, AKAP6, THSD4,
TRPC7, GDPD5, GRTP1, PTTG2, THRB, MYO5A, GPATCH2L, ZNF221, SORCS3, AFDN, CA4, ISCA1, GPR25, SCIN, CPLX3, OR2H2, SCN11A, HES2, PTMS, DLGAP1, EXD3, EPHA5, SPAG7, FOXL1, NME8,
PDE6H, B3GNT2, FOXJ2, QSER1, LRRTM4, HCRT, KDM5B, RFPL1, USP3, GABRQ, BCAM, GEMIN8, SPTLC3, BTNL2, FBXL7, KCNH6, LPGAT1, TP53BP2, MMP25, IKBKB, FLT4, ATP6V1H, HSP90AB1, NEUROG2, ELK4,
SLC9A2, FAM124B, TP73, YTHDF3, MEGF8, ANP32D, SCARF1, BCO1, USH2A, HCRTR1, MKRN3, AHDC1, BFSP1, CHRNB4, KRTAP9-9, TAS2R7, ABI1, GPBP1L1, SMAD9, MS4A2, ELAVL2, UQCRC2, XCR1, RPL3L, BMP10,
PSMD9, CPLX2, GABARAPL2, GRIN2D, ZNF778, PDE6A, VENTX, SPICE1, FN3K, ATG14, LINC02854, GABRG3, NFE2L1, PTK2B, OR2B6, BCL2L11, FOXE3, RASAL2, IL3, H1-1, CFAP68, NOTCH1, FRS2, HUNK, DUSP21,
GLRA3, GTF3C4, MTMR7, SHROOM2, MAP4, NKX3-2, MYLIP, STEEP1, N4BP3, OSBP, CALM3, TBR1, MAGEC3, LRRC31, ZFX, SYF2, NIPAL3, SPTLC2, GNRHR, CLEC1A, HOXB8, CBLL1, ZNF250, PPIAL4H, MBTPS1,
SRC, CRELD2, PBOV1, CTSD, RAG2, PCDHGA11, SHH, DDHD2, GOLGA6B, MMP26, OMP, SLITRK2, ULBP1, ZNF234, RAD21L1, PARD6B, RGS20, RB1CC1, GNGT1, KIRREL1, STXBP6, LCOR, NDUFA5, BTNL8, KCNB2,
CAPN5, NHLH2, CDKL5, SCNN1B, CEBPZ, MON1B, MC5R, NRG2, CD22, SEC14L4, GSC2, ASCL2, RAI1, EIF4A2, VPS53, EN1, CABP2, NXPE4, STMN3, PDLIM1, RAB40A, FABP2, GNAT2, RERE, SOX1,
RGS10, DNAJA1, FZD7, KANSL2, MSR1, WASF3, DRD4, RNF114, PLPPR4, IFNAR1, PRDM9, CFAP43, SYNDIG1, KCNV2, SOX2, TNFSF18, IFNA2, ST7L, NUAK2, PHACTR2, ZNF674, SCN7A, ZNF235, CMKLR2, UTF1,
SPATA6L, TRAK2, CAB39L, PPM1A, CDKL1, PDPN, AMELX, PDE6C, KCNA2, PHC3, COL17A1, JUP, ATP2C1, AQP8, MAGEB3, IL2, GPR63, SLCO5A1, KLRB1, CLCA4, USP53, PRR15L, CNTNAP3B, EMC3, MOK,
PLEKHA2, CD160, CRCT1, HMHB1, BTC, NOL3, TRIM49D2, GM2A, FSTL4, DGKB, DCC, PHF24, LAMB4, COL19A1, UGDH, ZNF227, ELOA2, RIMS1, PPP1R2C, CD59, ZBTB33, ARFGEF1, PPM1B, ARMCX5-GPRASP2, ZKSCAN8,
ZNF471, IL26, TBX5, RAB4A, CCL24, GPRC5B, PRMT8, RAD21, CHRFAM7A, TEX12, UGT1A8, NSDHL, KAT6B, TBX6, RFNG, DENND5B, ANKH, ZNF345, KMT2D, MROH9, TIGD6, DAB2, USP7, PLEKHF2, CEP97,
ATP1B4, PDE5A, ZNF675, GRM8, NR5A1, IHH, FAM204A, PLA2R1, SEMA4G, RNF4, TOM1L2, TMEM127, GFOD1, CUL3, SOX14, DOT1L, ATG5, PRKCE, FOXN1, FOXC2, EFNA2, ZNF157, PPARGC1B, POLR1D, CCNK,
UBE2G1, TAS2R4, ABCC4, IFNA5, IL36RN, SOX18, HBP1, ACP3, RAB6B, INSL6, OR1D4, GCM2, HOXD12, SIX3, SLC28A3, H2BC3, RAVER2, TLL1, ASIC3, EPB41, NRXN1, GNRH1, MLLT1, WDR48, PCDH7,
DLX4, CACNB4, ZNF214, SGCE, GRID2, TRMT9B, B3GALT2, NR1H2, RBMXL2, SOX17, SMIM40, RPE65, FMR1, TMEM59, HS3ST3B1, STS, GABPA, ZNF407, KALRN, RASA4B, DPM1, CAPN11, COL4A6, H4C7, ZBTB10,
RTF2, ZMYM5, FBXO24, INVS, PLA2G3, ADCY10, POU3F4, SQLE, SLC2A4, SPO11, GMPR, VPS50, TMEM8B, PACS1, TXLNG, BMP3, RNF125, CIAO3, NPHP1, CCT8L2, ARL4C, OR7C1, TMEM109, JAM3, SLC22A11,
SPATA17, PPEF2, GRIA1, LRRC3, GRIK4, PSG6, TNFRSF10D, H2BC6, OR2B2, TMEM40, PIWIL1, TNP2, PDHX, HTR2A, MAP3K13, GBX2, KCNB1, GP5, DLX5, HGSNAT, CDH8, TAS2R9, NACA2, CYP7A1, SCRT1,
CD28, SDCBP, TBX10, OTUD7B, ZKSCAN4, NEUROG3, NDRG1, NDUFAF5, FNBP1, VDAC3, DCTN4, GTPBP10, BPNT2, P4HA1, GID8, GUCA2B, GJA5, CCDC121, MORF4L1, TBL1Y, SLC8A1, MSI1, ZNF682, CORT, TIMM50,
KAT6A, PIGT, ATP2A2, VPS37C, OPRM1, GABRB2, POM121, IFRD1, GPR173, PRDM10, OR2W1, ITM2C, AANAT, CNOT8, FGF22, INHA, CHERP, ZNF668, GJB5, ZNF442, KLHDC8A, HRH4, LRAT, DNAJC28, NR2E1,
PRDM8, CDC14A, SMG1, MOAP1, SLC4A3, MYH1, MYH15, SLC35A3, PTPN1, NOCT, CEACAM7, PARP1, FAM53C, PCDHGA1, CCDC82, GNAO1, WNT7B, ELMO2, PELP1, THSD1, DOCK9, CDC40, PLXNA2, VN1R1, CLUL1,
OPN1MW3, SGCG, CACNG1, GJD3, GADD45G, CACNA1E, MGAM2, LGALS13, SNTG2, KLHL11, ALX4, LAP3, OBP2A, ATP6V1D, CAMK4, ADAM18, CTDSP2, SLC16A1, DLX6, OR2F2, ZNF80, GRIN2B, FAM120C, ABCC1, AREL1,
VCPIP1, DDR1, H2AC25, TRHR, DDI2, AGBL3, ZNF780A, FGF12, TBPL1, DCAF13, SLCO1C1, KLF8, SLC17A4, XCL1, PTPRB, NDST3, CYB5R3, CNGB3, CTAGE1, ADRA1D, CAMK1D, TFDP2, MPPED2, SYT13, CEMP1,
MCF2L2, CCDC186, HECA, QPCTL, DNASE2B, YY1AP1, GRIK1, OR11A1, SCN4A, DCSTAMP, METTL16, TCF21, ZBTB39, AOC2, PDCL, SOX30, BTBD7, SBSPON, PRKG1, ROS1, HAPSTR1, WDTC1, GUCY2D, TNIP1, GH2,
ASIC2, PHACTR1, RCAN3, MAPRE2, CHD6, HIC1, GPR18, PGAP3, TMEM50A, NKAIN1, SLC26A1, MARK1, KIFAP3, SSTR2, ANKRD44, FRAS1, OR2J3, MYH13, TAS2R10, GAL3ST1, RAPGEFL1, OR3A1, GRIN2A, MSH4, SRY,
IFNA8, OGA, RALB, RNASE7, MMADHC, OR1A2, FSHR, JPH2, PRKRIP1, GRM5, RIPK1, HTR7, H3-4, ZNF208, CCDC85C, ZNF81, CHRNA6, OR2J2, FBN2, PRKCD, SERINC3, KLHL20, ADGB, PPARD, UNC93A,
GJA9, ORC4, TCEANC2, ADRA1A, BRF2, CA8, S1PR1, TRIM62, CCDC28A, SMIM29, SAMD4B, SH3TC2, MTCH1, ABCD2, HDAC2, PSG4, HOXD11, AMELY, LOC128966601, SCN9A, SCN2B, ATP1B1, MTSS2, PLSCR2, AP3M2,
H2BC17, FAM135A, TMX2, ADAMTSL4, LARGE1, H2BC12, DIO2, DIRAS2, GZMM, SRGAP2, FAM13C, NIPAL2, TSSK1B, ZNF225, PRDX5, LRP1B, GREB1, RAB1A, FRMPD4, MAGEB4, ZNF813, KCNJ14, GNAT1, TEX28, GPR52,
TAS2R13, GRIK3, TREX2, SYPL1, ASMT, CAMK2N1, ZNF440, LOC124900193, UCP1, PYY, PRDM13, CRKL, KCNIP1, PSG7, MMRN2, KIR2DL5A, SCRN3, SLC28A2, CYP4B1, WT1, WRNIP1, IL9, SIGLEC6, RASSF8, TRAM2,
PPIL6, SLAMF8, GPR135, ZNF493, GRB10, GPR161, MED25, PTCH1, CDK19, MRPL44, SLC25A30, ACOT11, OSBPL2, NCK1, NPVF, GAN, FZD1, CYP51A1, MPL, JCAD, RHCG, RBBP7, PACC1, PRRG4, HMOX1

Decreased expression (590):
STUB1, PPP2R3C, PYCR1, TCFL5, TIMM9, CDC20, GALE, UBE3C, MRPL12, MRPS16, TCTN1, CDK4, DUSP6, AMDHD2, C2CD5, CNDP2, MYC, PSMG1, ENOPH1, SLC2A6, ABCB6, ETFB, PCK2, CCDC86, IER3,
POLD4, HEATR1, NIT1, ASCC3, PLS1, ZDHHC6, DDB2, DSG2, ITGAE, POLR2I, SUV39H1, CHMP6, TUBB6, CCNA2, STAMBP, TRIB1, RXYLT1, PLEKHJ1, KIF14, PAFAH1B3, RUVBL1, SKIC2, ELAC2, NLRP2B, ARFIP2,
CHEK1, ST6GALNAC2, PREB, GDF15, ACOD1, RPS4Y1, IFRD2, SLC35B1, RSU1, SLC5A6, DHX29, MELK, SCAND1, HMGA2, TSPAN4, NENF, TLCD3A, HADH, CHMP4B, ADO, CETN3, SLC50A1, ICAM1, ISOC1, NDUFAF3,
SPDL1, POLE2, ASF1B, KDM3A, RPP38, PSRC1, NIPSNAP1, ZW10, ANKRD10, FAM216A, GCDH, MSTO1, TXLNA, OXLD1, GAMT, NFIL3, SRMS, MUS81, AKR7A2, SPG11, PGAM4, MYBL2, PPP1R14B, AGL, CBR1,
RPIA, GNPDA1, BCCIP, HTRA2, TRIP13, AURKB, FOSL1, NOC3L, COA4, DPH2, NFKBIA, ABCE1, EMC9, DHRS4, ALG6, GMPPB, PCNA, POP5, MSH5, FPGS, MTERF3, CENPX, RWDD2B, TIPIN, INTS6,
RMI1, COA3, HSD17B11, STK25, SNRNP25, MRPL30, MAPK13, RRP12, ZNF83, FIBP, GTPBP8, DUS1L, DECR1, LAGE3, BIRC5, ORMDL2, NUP85, STX4, CENPE, DENND4B, CENPS-CORT, DAZAP1, WASHC4, POLR3K, NELFE,
ZBTB35, MCM10, LCMT2, COQ4, TRAPPC8, ENDOG, AKAP8, TCERG1, RIOX2, MSRB1, ENTR1, CDC25B, ARHGAP5, KEAP1, FASTKD3, TBL3, CDC6, WRAP53, ZPR1, RBM15B, PIH1D1, AHCYL1, QTRT1, BAZ1A, GSTK1,
ASL, SNF8, AARS1, RBBP8, NCAPG2, LACTB2, B3GAT3, ACY1, CCDC90B, IPO4, GAA, CBR4, TELO2, CEP55, PEX10, SCCPDH, NT5DC2, MRPL17, CDK1, SLC25A11, SERPINE1, RHOT2, CASP8AP2, DNA2, WDR77,
GFUS, S100A6, CDC7, SRRD, TMEM126B, GNAS, POLA2, SLC25A10, ZNF593, TSR3, CCS, SNAPC1, VCAN, DHRS2, TIMM10, TOP2A, SHMT1, IDE, AKAP11, FIS1, KRI1, SLC39A4, TBC1D10C, TP53I3, DCPS,
PAGR1, PPA2, HOOK2, KRCC1, RRP9, POLR2L, PPP3CB, VMP1, MAP4K4, TEDC2, IFT88, PYROXD1, MTG1, MRGBP, TAF1D, NME1, ANAPC10, UQCRQ, CPNE3, GATB, MIS18A, PUS3, UROS, NUTF2, TUBG1,
PAM16, PTER, TTC4, PFAS, UBE2A, MRPL58, PRMT3, TRMT13, GPS1, GSTZ1, BCS1L, SLC38A10, PPARG, MYG1, TYK2, GEMIN6, PCYT2, NAT9, AZGP1, LAMTOR2, VARS1, ATAD3A, CAPRIN2, GADD45GIP1, EXOSC8,
BOLA2B, STX10, COQ2, SIGMAR1, CCDC85B, HSD17B8, MLST8, THTPA, AK6, FARSA, BOLA1, SMYD5, CDKN3, GPN3, NT5C, CYBA, MYLK, WDR43, ARL6IP4, S100A13, MEA1, BOP1, RBKS, MRPS7, PYCR3,
MCAT, MAK16, LSM6, GTF2H4, LIF, SDR39U1, LOC124908558, HRAS, SMPD2, FAAP100, TMCO6, MAPK9, HEBP1, DPY19L1, EIF4EBP3, BCL7C, RAP1GAP, CDK2, GLB1L, HIF1A, RPRD1A, DNTTIP2, GALK1, PPY, MYCBP,
MRTO4, THAP7, PEPD, RPP25, SPA17, GLOD4, TRAPPC4, POLA1, PYGL, FAM50A, CCDC15, HAUS7, MBIP, PMS1, DNPH1, GCLM, CHAF1A, RRP7A, PGLS, CD58, CUEDC2, HACD1, FTSJ1, GCHFR, SNRNP40,
ATP5F1D, STAP2, NDUFC1, ZNF232, LBHD1, NUP210, EXOSC9, IMPDH2, GRWD1, TGDS, NHP2, ASPM, CCP110, NOC4L, UCHL5, SURF2, EIF2B4, HMG20B, KHDC4, GEMIN2, BRCA1, TNFRSF12A, NCAPH, SMC6, PUS1,
CARHSP1, GLRX, NNT, ZWILCH, POLR1G, ABHD14A, POLDIP2, GPX7, GPX4, PSMC3IP, KDM5D, SUCLA2, VASP, JPT1, ACADVL, ARHGAP1, HGS, NPLOC4, CARS2, INTS13, FAM114A2, JADE1, GSTM3, THYN1, GTF2H1,
GMPPA, CH25H, NUDT6, DNAJC13, DTYMK, SYMPK, BRD9, PAXIP1, PXMP2, SLC37A4, POLR2G, CERS1, ERCC2, CBX5, CDCA8, SLF2, CD320, SUZ12, WDR18, CEP72, SS18L2, ANKRD17, R3HCC1, BLTP2, MPV17,
EML3, TIMM8B, COLGALT1, NUP62, PPP2R3B, PPP3CA, NEK4, POLI, DDX11, DCPH1, PIK3R4, TRAPPC12, CENPA, MSRB2, S100A11, IBTK, METTL25B, TMEM147, TFDP1, ICAM3, TFB1M, ABCA7, TDO2, FAH, CCND1,
CYBC1, NEK1, POLG2, CDC42SE1, ETNK1, PSMB8, TRIM27, PPCDC, BYSL, METTL1, SPAG5, NDUFAF1, PSMB3, U2SURP, ZNF200, CDK2AP2, OIP5, NDUFS7, CENPM, DDX56, RFC4, ARF5, SPINK2, PDCD11, MED13,
NUDT18, TMEM208, CYREN, MAT2A, ICAM2, GTF3A, CLK4, LUM, ZNF202, ZNRD2, TEX30, BRMS1L, PIGF, ARMCX6, FGFR4, ACD, AGAP4, GTPBP6, TRAPPC2L, SLC30A9, SERPINB1, CIDEC, PRR3, CCNB1, CAVIN3,
RHBDF2, MRPL23, EGR1, EIF2B1, DNAAF5, INPP1, ITPA, PURA, TRMT2A, PEX12, CEBPA, EXOC3, SPATA20, DNAAF2, SQSTM1, BBOF1, SPOUT1, ZNF692, FANCG, PIP4K2B, TMEM131L, VILL, PAQR4, SHARPIN, PUS7,
SNX17, EBNA1BP2, TMEM35B, BCKDK, ADISSP, RBBP4, LOC102724560, CXXC1, MTHFD1, APBB3, XPC, DVL1, UBA6, RBFA, FCN1, CSTF3, LOC128966622, FANCI, ARPC4-TTLL3, LSM2, DHFR, NDUFS8, FASTK, UCHL3, PMVK,
DAPL1, RPH3AL, LMCD1, PHYH, ECH1, BBS1, CTBS, FKBP3, AATF, AZIN2, CDA, PLGRKT, CEMIP2, C1GALT1, ZDHHC24, PPP4R1, KIAA0586, AP1AR, HYI, SLC16A6, HMMR, TMA16, MAD2L1, UGGT2, MCMBP,
UBE2S, YARS1, HNRNPAB, KIF15, TRABD, NINJ2, ARID5B, DIXDC1, OXSM, PLCB3, RANGRF, NAP1L3, RNF40, IFT56, SRSF2

Gene set: CRCGN011_HEPG2_24H:O06
geldanamycin 0.62 um perturbation at 24 h in HEPG2 (Carcinogenome)
